Set: BRD-A38030642_-666_HEPG2_6.0_h_10.0_um
Species: Homo sapiens
Database: Harmonizome dataset LINCS L1000 CMAP Signatures of Differentially Expressed Genes for Small Molecules
Set type: small molecule perturbation
Association: gene-small molecule associations by differential expression of gene following small molecule perturbation
Measurement: gene expression by L1000 assay

Increased expression (120):
CEBPG, KDM6B, ELOVL5, LDLR, EGR2, HBP1, FOXG1, RIPK2, MT1E, DUSP1, ATF3, ST6GALNAC5, ZFP36, MOCOS, EGR3, GEM, EGR1, GABPB1, PPP1R15A, TXNRD1, RHOB, NR4A2, MCL1, LARP6, CHMP4A,
PPM1B, KLF2, SERPINB2, PXDC1, IFRD1, KLF4, ASNS, ENC1, TIMP1, CAPN2, DDIT3, PALLD, SERPINB8, INHBA, MT1G, PSMD2, CXCL8, CAST, CCN2, DDIT4, ZNF160, ELF1, LAMC2, SERPINE1, OLFM4,
GTPBP2, NT5E, TRIB1, MT1M, KLHL24, NR4A3, NR4A1, HBEGF, PLOD2, MTHFD2, DUSP6, KRT23, ARHGEF2, RND3, FHL2, CEACAM6, SLC7A1, MAFF, SAT1, EGFR, PRKAR2B, VEGFA, MAP1B, CCN1, MT1X,
BTG1, EREG, ATP8B1, MT1F, PAWR, FOSB, CD55, CDK17, KRT81, SLC12A2, SYT1, MT1HL1, SARS1, JMJD1C, MT1H, JUNB, HERPUD1, AREG, JAG1, MYC, CTH, 1060P11.3, ZNF451, PHLDA2, SLC24A3,
SOX9, LIF, SMAD3, IER3, CHIC2, S100A6, GADD45A, HES1, PLAT, STC2, TRIB3, NFIL3, PHLDA1, IER2, PTPRN2, FOSL1, TOX3, APOD, DUSP5, EZR

Decreased expression (53):
- SLC1A1 (solute carrier family 1 member 1)
- PDZK1 (PDZ domain containing 1)
- SERPINA1 (serpin family A member 1)
- HMGN3 (high mobility group nucleosomal binding domain 3)
- ADA (adenosine deaminase)
- TNNC1 (troponin C1, slow skeletal and cardiac type)
- SKP2 (S-phase kinase associated protein 2)
- POSTN (periostin)
- CTSH (cathepsin H)
- PSMB8 (proteasome 20S subunit beta 8)
- LPCAT1 (lysophosphatidylcholine acyltransferase 1)
- CA2 (carbonic anhydrase 2)
- HPGD (15-hydroxyprostaglandin dehydrogenase)
- SNRNP25 (small nuclear ribonucleoprotein U11/U12 subunit 25)
- CD99 (CD99 molecule (Xg blood group))
- S100A10 (S100 calcium binding protein A10)
- PIP4K2B (phosphatidylinositol-5-phosphate 4-kinase type 2 beta)
- FLRT3 (fibronectin leucine rich transmembrane protein 3)
- SORL1 (sortilin related receptor 1)
- AK4 (adenylate kinase 4)
- PLK1 (polo like kinase 1)
- LOC100505650
- MCAM (melanoma cell adhesion molecule)
- MXRA5 (matrix remodeling associated 5)
- ITGAE (integrin subunit alpha E)
- LAMB1 (laminin subunit beta 1)
- PLAC8 (placenta associated 8)
- BIRC5 (baculoviral IAP repeat containing 5)
- EHD3 (EH domain containing 3)
- IFITM3 (interferon induced transmembrane protein 3)
- ZC3HAV1 (zinc finger CCCH-type containing, antiviral 1)
- PODXL (podocalyxin like)
- FABP5 (fatty acid binding protein 5)
- ATP6V0E2 (ATPase H+ transporting V0 subunit e2)
- PVALB (parvalbumin)
- KIF20A (kinesin family member 20A)
- NREP (neuronal regeneration related protein)
- C6orf62 (chromosome 6 open reading frame 62)
- APP (amyloid beta precursor protein)
- HACD1 (3-hydroxyacyl-CoA dehydratase 1)
- TMEM243 (transmembrane protein 243)
- TFDP1 (transcription factor Dp-1)
- AURKA (aurora kinase A)
- ENPP2 (ectonucleotide pyrophosphatase/phosphodiesterase 2)
- IMPA2 (inositol monophosphatase 2)
- COL9A3 (collagen type IX alpha 3 chain)
- TUBB (tubulin beta class I)
- CENPA (centromere protein A)
- RPS6KA1 (ribosomal protein S6 kinase A1)
- DEFB1 (defensin beta 1)
- CRIP1 (cysteine rich protein 1)
- RPS11 (ribosomal protein S11)
- CEBPA (CCAAT enhancer binding protein alpha)
